Gene list: Cancer low groups expressions tcga, PMC6662687 (Table2)
Species: Homo sapiens
Database: Enrichr library Table Mining of CRISPR Studies
Study: PMC6662687
Set type: hits from tables of published CRISPR screens

Genes (16):
- CD27 (CD27 molecule)
- CD40 (CD40 molecule)
- CD70 (CD70 molecule)
- CEACAM1 (CEA cell adhesion molecule 1)
- CTLA4 (cytotoxic T-lymphocyte associated protein 4)
- HAVCR2 (hepatitis A virus cellular receptor 2)
- ICOS (inducible T cell costimulator)
- ICOSLG (inducible T cell costimulator ligand)
- LAG3 (lymphocyte activating 3)
- LGALS9 (galectin 9)
- LRIG1 (leucine rich repeats and immunoglobulin like domains 1)
- LRIG2 (leucine rich repeats and immunoglobulin like domains 2)
- LRIG3 (leucine rich repeats and immunoglobulin like domains 3)
- TIGIT (T cell immunoreceptor with Ig and ITIM domains)
- TNFRSF18 (TNF receptor superfamily member 18)
- TNFRSF4 (TNF receptor superfamily member 4)
